Organism: Homo sapiens
Source: Enrichr library LINCS L1000 Chem Pert
Set type: genes differentially expressed after treatment with a drug or compound
Resource: https://clue.io/

Up-regulated or higher (25):
- LAMB4 (laminin subunit beta 4)
- NRXN2 (neurexin 2)
- DHRS7 (dehydrogenase/reductase 7)
- LIMK1 (LIM domain kinase 1)
- ACSF2 (acyl-CoA synthetase family member 2)
- NRG1 (neuregulin 1)
- OTOF (otoferlin)
- CEP104 (centrosomal protein 104)
- ADAP2 (ArfGAP with dual PH domains 2)
- IFNAR1 (interferon alpha and beta receptor subunit 1)
- KIF18B (kinesin family member 18B)
- INHBE (inhibin subunit beta E)
- OPRM1 (opioid receptor mu 1)
- ANKRA2 (ankyrin repeat family A member 2)
- ASMTL (acetylserotonin O-methyltransferase like)
- ARHGEF10 (Rho guanine nucleotide exchange factor 10)
- CASKIN2 (CASK interacting protein 2)
- FOXM1 (forkhead box M1)
- BRCA2 (BRCA2 DNA repair associated)
- PTMA (prothymosin alpha)
- TOX4 (TOX high mobility group box family member 4)
- PLXDC1 (plexin domain containing 1)
- GATA1 (GATA binding protein 1)
- IDUA (alpha-L-iduronidase)
- ANGPT2 (angiopoietin 2)

Down-regulated or lower (64):
- ABCA5 (ATP binding cassette subfamily A member 5)
- ADCY2 (adenylate cyclase 2)
- AICDA (activation induced cytidine deaminase)
- ALOX5AP (arachidonate 5-lipoxygenase activating protein)
- ANXA7 (annexin A7)
- AP1S1 (adaptor related protein complex 1 subunit sigma 1)
- APBB2 (amyloid beta precursor protein binding family B member 2)
- ARHGAP25 (Rho GTPase activating protein 25)
- ASB4 (ankyrin repeat and SOCS box containing 4)
- ASS1 (argininosuccinate synthase 1)
- ATP2B2 (ATPase plasma membrane Ca2+ transporting 2)
- ATP5PO (ATP synthase peripheral stalk subunit OSCP)
- AURKA (aurora kinase A)
- BBIP1 (BBSome interacting protein 1)
- BBX (BBX high mobility group box domain containing)
- BLNK (B cell linker)
- BLOC1S1 (biogenesis of lysosomal organelles complex 1 subunit 1)
- C6orf62 (chromosome 6 open reading frame 62)
- CACNB1 (calcium voltage-gated channel auxiliary subunit beta 1)
- CCDC25 (coiled-coil domain containing 25)
- CD58 (CD58 molecule)
- CD7 (CD7 molecule)
- CDH2 (cadherin 2)
- CENPM (centromere protein M)
- CFLAR (CASP8 and FADD like apoptosis regulator)
- CHD3 (chromodomain helicase DNA binding protein 3)
- COPS8 (COP9 signalosome subunit 8)
- CPS1 (carbamoyl-phosphate synthase 1)
- CPS1-IT1 (CPS1 intronic transcript 1)
- CXCR3 (C-X-C motif chemokine receptor 3)
- CYP3A43 (cytochrome P450 family 3 subfamily A member 43)
- DDX31 (DEAD-box helicase 31)
- DNAH17 (dynein axonemal heavy chain 17)
- ELK1 (ETS transcription factor ELK1)
- EPS8 (EGFR pathway substrate 8, signaling adaptor)
- EXTL1 (exostosin like glycosyltransferase 1)
- EZH2 (enhancer of zeste 2 polycomb repressive complex 2 subunit)
- FUBP1 (far upstream element binding protein 1)
- GHITM (growth hormone inducible transmembrane protein)
- GRN (granulin precursor)
- H2AC11 (H2A clustered histone 11)
- HDC (histidine decarboxylase)
- HESX1 (HESX homeobox 1)
- IMPDH1 (inosine monophosphate dehydrogenase 1)
- LHCGR (luteinizing hormone/choriogonadotropin receptor)
- MAGOHB (mago homolog B, exon junction complex subunit)
- METRN (meteorin, glial cell differentiation regulator)
- MRPS16 (mitochondrial ribosomal protein S16)
- NALF2 (NALCN channel auxiliary factor 2)
- NFE2L2 (NFE2 like bZIP transcription factor 2)
- NOTCH1 (notch receptor 1)
- NPBWR2 (neuropeptides B and W receptor 2)
- NRSN2 (neurensin 2)
- PIK3R4 (phosphoinositide-3-kinase regulatory subunit 4)
- PIN1 (peptidylprolyl cis/trans isomerase, NIMA-interacting 1)
- PMP22 (peripheral myelin protein 22)
- PRB1 (proline rich protein BstNI subfamily 1)
- RAI14 (retinoic acid induced 14)
- TMCO1 (transmembrane and coiled-coil domains 1)
- TPD52L2 (TPD52 like 2)
- TRPM3 (transient receptor potential cation channel subfamily M member 3)
- ZNF586 (zinc finger protein 586)
- ZSWIM1 (zinc finger SWIM-type containing 1)
- ZWILCH (zwilch kinetochore protein)

Set: CPC018 ASC 24H-benzamil hydrochloride-10.0
